Organism: Homo sapiens
Source: Enrichr library LINCS L1000 CRISPR KO Consensus Sigs
Set type: genes differentially expressed after knockdown, knockout, mutation or overexpression of the named gene
Resource: https://maayanlab.cloud/sigcom-lincs/#/Download

Up-regulated or higher (243):
IL18, PROM1, ERG, TIMM9, CTSE, COL2A1, MMP9, LCK, ICAM2, FAM222B, PGAM1, G3BP1, IDS, HLA-DOB, CD52, SLAMF1, LSM5, GUCY1A1, SCAF4, NEDD9, MOB4, RESF1, HTR2B, CASP10, EGR4,
MAGT1, ABCB1, SALL1, AK4, MAGEA12, FAM169A, ARHGAP26, RIPOR2, SCAND1, IL6R, SLC3A2, IFIH1, ESR1, PANX1, DLX5, POLG2, CXCL13, LDLRAD4, PLS3, DEPTOR, GEM, SAT1, AIM2, ATP8B1, EFNB2,
UPP1, FOLR1, DNAJA3, NLRP2, COMP, IKBKE, KRT8, GCH1, SMC1A, SORBS2, CHORDC1, SMURF2, TMEM106B, BST2, IFI27, TMEM70, ACSL5, ITGA3, CCN2, IL13RA2, DIO1, DLK1, ERGIC2, FMO5, ABCC3,
ANO1, PGGHG, CD2AP, PAWR, PPP2CB, RCN1, PER2, NEDD4, AGR2, HOPX, MBIP, VGLL4, NAT1, PUF60, LRP4, TRAT1, LAMC2, PEG3, IL17RB, HOMER1, PON2, CDC20, P2RY14, HS2ST1, CEACAM6,
ID4, CASP8, CPA3, CCDC47, SLC39A14, TXNIP, ZNF160, SERPINH1, MAGEA1, MAGEA3, C3, SCGB1D2, FZD6, PAK1, C4BPA, SLC47A1, TPBG, MSX1, NPY1R, FEZ2, ITPR3, NPIPB3, IER2, ETNK1, EGR3,
TBL1X, CD55, TCIM, RGS16, MYH10, PNMA2, ZNF512B, TPD52, DKK3, PTP4A3, S100A10, SARAF, ARC, UTP14A, OSBPL10, HLA-DMB, NNMT, BGN, MTERF3, F2RL1, BIRC3, TMEM41B, ITK, TSPAN13, MFAP3L,
GADD45B, IFI6, BIRC2, GALNT10, KRT18, IFRD2, NRGN, SLCO1B3, TAC1, SFTPC, PELI1, DPP4, ABHD3, LIMS1, CP, CHI3L1, HPGD, APOC1, LAPTM4B, ECM1, C2CD5, EGR1, LY75, STAT4, ACP2,
MICAL2, ISG20, SLC20A1, CD200, MTTP, MAGEA6, ITGAV, EIF5A, PCDH9, RAB11FIP1, HMGCS1, SERHL2, TOM1L1, VCAM1, RRAS2, ZNF721, CEACAM1, GALNT3, CXCL14, NDUFB1, MSLN, CLIC5, COL10A1, ALCAM, PLAT,
DHRS7, GLA, POU2AF1, TFPI, CST1, FBP1, PLOD2, CHMP4A, TRIM14, YAP1, PLAAT4, GLS, LZTS3, SLC15A2, SPON1, FASTKD5, EIF5, MMP7, SLC26A3, IGFBP2, SLC16A1, WSB1, CKS2, SFRP4, CDH2,
ALG8, UBR7, MERTK, ISG15, SERPINA1, CFI, DNAJC7, RUBCNL, ARAP2, ID3, PPT1, AMIGO2, ROBO1, CCN1, NFAT5, NKX2-1, HSPH1, FOXG1

Down-regulated or lower (249):
DDX3Y, ADH1B, CKAP4, GRB7, SHOX2, CYP1A1, CFH, VLDLR, PLA2G2A, UST, OLFM4, SPG21, TGFBR3, DHRS3, ANG, CKB, CCN5, PNMA8A, ZIC1, PTGER4, EHD3, TBC1D16, EPB41L4B, SNCG, TUBA1A,
EEF1A2, ANGPTL2, S100A9, DCN, PIK3CB, CACNA1A, AMOTL2, AHNAK2, SLC48A1, SMS, TCTA, KIF1B, CCNG1, ADIPOQ, IL1RN, TMEM35A, LPAR1, TTC3, ACD, LBP, RABAC1, ALDH3A1, RXYLT1, DHRS9, FABP4,
HNRNPA1, GALNT14, TACSTD2, FASN, XYLT1, ZMIZ1, IDH2, LYPD3, SRC, ARHGAP29, NID2, EGFL6, MSMB, PLTP, ADAMTS1, DLD, PCBP4, CSTA, BEX1, SNAP25, PDZRN3, RTN2, PBX3, ORAI3, PDGFRL,
CHGB, TSPAN1, NEFH, CA12, STMN2, UCHL1, SPAG6, FZD7, GPX3, DEFB1, MID1IP1, LYZ, HLA-DQA1, SOX11, USP9Y, WNT5A, IGLL1, RGCC, ARMCX2, NBEA, ACAT1, APOD, SEMA3C, ITGAE, MNAT1,
LIMA1, CTSZ, TRIM29, PLBD1, TMEM45A, OXA1L, AKR1B1, PHYH, S100A8, GNE, MDFIC, PCOLCE2, STC1, CRISP3, SRPX, DES, ACAT2, EFS, CFD, MAB21L1, CDKN2C, TIGAR, CITED2, CCP110, XPO7,
NRN1, WFDC1, GYG1, PCCB, TMT1A, NAV3, HSPB8, L1CAM, S100A11, B3GNT2, ACTG2, ALDH1A3, CRYAB, CYP4B1, GPNMB, SMAD3, SLC25A46, RPS4Y1, GATM, NMU, FHL1, CAV1, MGLL, ARMCX1, GAS1,
CLCA4, AKR7A2, IVNS1ABP, SASH1, NVL, GSE1, CENPE, MEIS1, G0S2, PPP2R3A, THAP10, PPP1R1A, SETBP1, COG5, GNG11, CALML3, COL16A1, HK2, POLR2I, S100A12, ADA, SPRR3, BPGM, ASAP2, ATP1A2,
SLC14A1, PRUNE2, TPM2, PVALB, FOSL2, KDM5D, GALNT12, PPP3CB, KRT13, ADCY1, ARL3, ACSL1, INSM1, MCCC1, MLF1, TARBP1, CALB2, SH3BGRL3, HSD17B11, CHRDL1, OSBPL1A, MECOM, ZNF423, FAM114A1, NAPA,
SLC6A8, CENPU, EPB41L3, CCNB2, SERPINF1, SRGN, NME4, LOX, TLN1, LAMA4, HSD17B4, OLFM1, FBLN1, NREP, DEGS1, SERPINB3, PITX1, CAV2, TPCN1, KCNJ2, BNC2, INA, PCOLCE, BASP1, TP63,
MFAP4, STC2, PDCD4, FIS1, AKR1C2, FLNC, CDKN1B, PCNA, PGD, CPB1, PCGF2, MAN1C1, RARRES1, RNF41, GALC, ITIH5, MICAL1, PPP1R3C, COLEC12, PPIC, SERPINB2, EIF1AY, STATH, AK1

Set: SLK
